Gene list: Quipazine
Species: Homo sapiens
Database: Enrichr library LINCS L1000 Chem Pert Consensus Sigs
Set type: genes differentially expressed after treatment with a drug or compound
Resource: https://maayanlab.cloud/sigcom-lincs/#/Download

Up-regulated or higher (248):
DLC1, OSBPL3, AGT, MTX2, SFTPA2, TACSTD2, CCL19, AGTR1, IL18, PXDC1, PLN, KCNK3, UBE2E1, HLA-DMB, GPX3, S100A8, TSC22D3, COX5A, MAFB, MCOLN1, ATF5, GAS6, EI24, SLC27A2, TXNDC9,
LGALS1, CRYL1, PDCD10, CXCL8, LACTB2, AASDHPPT, TYRP1, GPRC5A, SLC1A1, ESRP2, C7, NACC2, ANXA4, PRC1, ATP5MC3, FKBP5, TMEM100, NIT2, HLA-DOB, CASP4, MPO, FASTKD1, PDGFRA, DEFB1, PDE1A,
KLK5, ACAT1, PLK1, CCNB1, PHF20, SLCO3A1, HSPA8, ANPEP, PBK, LSM5, F2R, GCHFR, VAMP8, ISG15, MRPS7, STARD7, UGT2B17, GUCY1A1, CHP1, ABCA8, CSTA, KRT6A, HGF, NINJ2, CD40,
HSD17B11, STK39, ELK3, NHERF1, CXCL13, MSLN, OSBPL1A, CD48, SLC4A4, LXN, CPS1, SCAND1, FBXL2, MS4A6A, RCAN2, NUSAP1, CCNE2, SFTPC, FLRT3, DNAJC6, JPT1, PON2, PCLAF, SFTPD, NOX4,
CCNA2, NUP85, EEF1A2, TIMM8B, CKS2, TCIM, SMPDL3A, RAD23B, ETFA, PTPRN2, ASB13, PERP, RAPGEF5, TSPYL5, MAF, ADO, SYBU, ADGRF5, DNASE1L3, BAD, HOPX, DNAJC15, CYCS, C4BPA, DUT,
CYBA, CCL21, ABCB1, PBLD, HS3ST2, MICAL2, LIMCH1, SERPINA3, C3, STMN4, PTK2, BBOX1, AHNAK, TMEM204, CHL1, COG2, ANKRD46, MRPL58, MS4A4A, GRIA2, DEGS1, ADH1C, HAT1, EPCAM, RGS1,
CTSC, SLC3A1, SERPINB6, ECHDC3, NPY1R, PCSK6, SGK1, SRGN, S100A10, MAP7, CPQ, CAVIN2, PLEKHF2, RCN2, CDR2L, ZBTB20, MRPL15, ELL2, FIS1, KRT6B, ITGA4, TMEM267, S100A9, EPB41L3, PDZD2,
MZT2A, PTPN3, KRT8, SFTPB, IRS2, SYNGR3, GPR37, TSEN2, ALDH1A1, FCER1A, CLC, RAB38, HIGD1A, CCL18, JUP, PLEKHA1, THAP12, ARHGDIB, ACAA1, TYROBP, CCNB2, RPP38, NFKBIA, BASP1, TGFBR2,
CYP1B1, CAST, CCND2, PTS, RARRES1, HTATIP2, ARL5A, KLK6, RETREG1, LCN2, THBS1, MSRB2, MMP1, GATA3, UGT2B15, TCF21, CIAPIN1, VPS28, HLA-DPA1, PCDH9, VANGL1, DCLK1, LPAR1, CYP4B1, ADH1B,
RRM2, OBSL1, LAPTM4B, NNMT, ADIRF, AHR, RBM3, FILIP1L, AKAP12, NR2F2, ZBTB16, CLIC5, NEK3, TPPP3, CYBRD1, PDZK1, TJP2, BTBD1, SLC25A15, ITGAE, PDK4, GALNT3, GTPBP8

Down-regulated or lower (245):
MSX1, TENT5A, PITPNB, GPNMB, LHFPL2, NRIP3, ACTN2, PKIA, TTC3, TUBB2B, GFPT2, SMAD3, TFF3, CHI3L2, INSIG1, KCNMA1, TWIST1, IGFBP6, FKBP1A, DUSP5, RIPK4, STC2, FLNA, CHI3L1, GAS1,
MT1G, MIA, RRAGD, CASP2, MPPED2, TCEA1, LMAN2, ZBTB18, CD9, IFNAR1, ATF4, ACSL3, FOSL1, HMOX1, AZGP1, APOD, ASPH, IER2, CA9, AMIGO2, C2CD5, JARID2, CXCL3, TNFRSF10B, EGR3,
ELF5, HLA-B, CSRP2, RBM34, SEMA3A, HIC2, HILPDA, SLC16A1, PHLDA1, VASH2, IFRD1, ALAS1, MYBPC1, MXI1, HMG20B, CXCL10, PSMF1, KDM6A, AK4, SEC14L1, RUBCNL, SQSTM1, RBM38, SLC7A5, MAFF,
TNNT1, ARG2, SOBP, ADA2, CDK5RAP3, ENPP1, CRISPLD2, SCGB2A2, SLC2A1, PDGFRL, ALAS2, INHBB, FBXL12, ALDH6A1, SCPEP1, PIM1, ACTA1, IRF2, TGFB3, PJA1, FNDC3B, BSG, TJP1, RND3, HLA-C,
CEACAM1, SYNM, OGT, PLCB1, CX3CL1, PANK2, SLN, FGFR1, COL6A2, ANGPTL2, RPS6KA5, CITED1, ITPKB, EGR1, DUOX2, PCP4, INHBE, PIP, ID4, PFKFB3, SLC7A8, KDM3A, HK2, SRD5A1, MT1X,
NANOG, CA12, MAGEA12, DLK1, SCD, SLC14A1, NKX3-1, TCN1, TFF2, MMP7, HLA-F, RGS17, PCOLCE2, PYGB, DES, CREB1, SDCBP, AUTS2, IGFBP5, RELB, RRBP1, CTSZ, SLC2A10, SCG5, KLHL41,
ADM, PLIN2, MAGEA3, ALDH2, CLIC4, BEX1, CASP10, PLEKHB1, CSNK1E, ZNF586, ADAM9, ZNF331, ADAM10, PHC1, DNMBP, LOXL2, EMX2, PTN, POLG2, HOMER1, PODXL, NUDT11, LSP1, PEG3, PLPP3,
PLAUR, R3HDM4, BCL3, EFNB2, OLFML3, CKM, ATF3, TNFAIP6, STK38L, BCAT1, IDH1, SLC6A8, KLK11, LEF1, COL6A1, FBXO11, LGALS3BP, PHGDH, ACTN1, GPRC5B, TPM2, ENAH, TMEM243, DHRS2, IRF1,
PTX3, BTG1, MEIS2, ASNS, FAM117A, ITGAM, KLF2, IER3, TMEM158, ENO2, TBC1D1, KCNN4, TRIB1, SLC39A14, SPARC, CD164, MARK4, CD200, PNMA2, KDELR3, KRT14, HSPA1A, PRR4, ADORA2B, TUBB2A,
PYCR1, YES1, G3BP1, SFRP1, ITGA5, ARHGAP32, MAGEA6, GCH1, UAP1, HPGD, ATP6V1D, ZDHHC6, ALOX5AP, MFGE8, FBP1, GNA11, ACTC1, SNX7, TLE4, WDTC1
